Experiment: MYB OE HUMAN GSE2815 CREEDSID GENE 941 UP
Species: Homo sapiens
Database: ChEA3 benchmark signatures
Content: genes that go up after a single transcription factor is knocked out, knocked down or overexpressed (GEO study)

Genes (445):
ACTN4 ACTR3 ADM2 AKT1 ALCAM ALDOA ANP32B ANXA2 AP2B1 AP2S1 ARF1 ARL6IP1 ASF1B ASRGL1 ATP1A1 ATP1B3 ATP5F1A ATP5F1C ATP5MC3 ATP5MG ATP5PD ATP6AP1 ATP6V1G1 AZIN1 B2M
BASP1 BCAP31 BLOC1S5 BRD3 BSCL2 BSG BTF3 CA8 CACNG4 CALM2 CALM3 CANX CAPNS1 CBX1 CBX3 CCN5 CCND3 CCNH CCT2 CCT5 CCT7 CD47 CD53 CDC50B CDH1
CDIPT CDK2AP1 CDV3 CEBPA CEP85 CFAP20 CHCHD2 CKS1B CKS2 CLIC4 CLTA CLTC CNIH1 COPS3 COX4I1 COX6B1 COX7B CRABP2 CSDE1 CSNK2B CTNNAL1 CXCR4 CXXC1 CYCS DAD1
DBI DDX21 DDX39A DDX41 DDX5 DERL1 DNAJA1 DNAJB1 DPM1 DPY30 DRAP1 DRG1 DSP DSTN DYNLL1 EEF1A1P9 EEF2 EGLN2 EIF2S2 EIF3E EIF3K EIF4A1 EIF4A3 EIF4G2 EIF4H
EIF5 EMC8 ENO1 EPB41L4B EPCAM ESRP1 EZH2 F8A1 FABP5 FAM216A FBXO7 FDFT1 FN3KRP FOXA1 FOXK2 FTH1 FTH1P5 FUS G6PD GABARAPL2 GATAD2A GDI2 GFOD1 GGCT GLO1
GLUL GMNN GNAI3 GNAS GNB2 GNG5 GPN1 GPX4 GSPT1 GSTM3 GTF2A2 GTF2IP1 H1-10 H2AC19 H2AZ1 H2BC12 H3P6 HDGF HIF1A HIGD2A HINT1 HMGB1 HMGB3 HMGN2 HNRNPA1
HNRNPA2B1 HNRNPAB HNRNPF HNRNPH1 HNRNPU HPRT1 HSPA14 HSPA1A HSPA1B HSPA2 HSPA8 HSPD1 HSPE1 HSPH1 HYOU1 ID1 IDH2 IDI1 IFITM2 IFITM3 IRAK1 ISOC2 JPT1 JTB KARS1
KCMF1 KCTD5 KDELR2 KDM1A KIF22 KLF10 KLHDC2 KPNA2 KTN1 LAMTOR5 LAPTM4A LARP1 LGALS1 LGALS3 LHX6 LRP10 LRRC59 LXN MAPRE1 MARCHF5 MATR3 MAZ MCM7 MEPCE METTL9
MGAT2 MGST3 MIF MIR1244-3 MIR21 MLPH MMADHC MORF4L1 MRPL22 MRPL33 MSRB1 MT1HL1 MT1X MT2A MUS81 MYL12A MYL12B MYO5C NACC2 NAP1L1 NARF NBPF10 NBPF15 NDFIP1 NDUFAB1
NDUFB1 NDUFC1 NDUFS5 NELFCD NFE2L2 NHERF1 NHP2 NME1-NME2 NMI NOSIP NPIPA1 NQO1 NSA2 NUBP2 NUCB2 NUTF2 OAZ1 ODC1 OLA1 P4HB PABPC3 PARK7 PCBP1 PCBP2 PCNA
PDE8A PDIA6 PDXK PEA15 PEBP1 PERP PFDN4 PGK1 PHB1 PHB2 PHF10 PITPNB PKD1P1 PKM PMS2P1 PMS2P5 PNMA1 PNP POLR2K POMP PPA2 PPIA PPM1D PPM1E PPME1
PPP2CA PPP4C PRC1 PRDX1 PRKCI PRKRA PRR13 PSMA4 PSMA6 PSMB3 PSMB7 PSMC1 PSMC5 PSMD12 PSMD8 PSME1 PSMG2 PTBP1 PTGES3 PTTG1 PTTG1IP RAC1 RACK1 RAE1 RAN
RBM47 RBMX RHOA RLIM RNF103 RNF114 RNF44 RNFT1 RPL10A RPL11 RPL13 RPL13AP6 RPL17 RPL18AP3 RPL19 RPL24 RPL26 RPL27 RPL29 RPL32 RPL35 RPL36A RPL36AL RPL4 RPL5
RPL7A RPL9 RPLP0 RPLP0P6 RPLP1 RPN2 RPS11 RPS12 RPS14 RPS15 RPS16 RPS19 RPS23 RPS24 RPS25 RPS26 RPS3A RPS5 RPS6 RPS7 RPS8 RPSA RRM2 RTN4 S100A10
S100A11 SAC3D1 SARS1 SEC61B SEC61G SELENOT SEPTIN7 SERP1 SF3B4 SINHCAF SKP1 SLC20A1 SLC25A3 SLC39A6 SLC7A5 SLIRP SNRPB SNRPD2 SNX3 SNX7 SOD1 SPCS1 SPINT2 SQLE SRSF1
SRSF2 SRSF3 SRSF7 SRSF9 SSNA1 SSR4 STARD5 STAU1 SUMO2 SUPT16H SUPT4H1 SYPL1 TAF9 TCFL5 TEX2 TGFBI TGIF1 THOC7 TKT TMA7 TMBIM6 TMED2 TMEM106C TMEM248 TMEM258
TMSB10 TMSB4X TOB1 TOMM7 TOR1B TPI1 TPT1 TRA2B TRIAP1 TRIM28 TRMT5 TSEN34 TSPYL1 TST TUBA1A TUBA1B TUBB TUBB3 TUBB4B TUBB6 TYMS U2AF1 UBA52 UBAC1 UBE2S
UCP2 UFD1 UGP2 UQCRFS1 UQCRH UQCRQ USP32 UTP18 VBP1 VPS26A VTI1B WDR45B WDR77 XPO1 XPOT YBX1 YWHAQ YWHAZ ZNF706 ZNRD2
